Gene list: Trex2 Skin Knockout GSE74528
Species: Mus musculus
Database: Enrichr library RNA-Seq Disease Gene and Drug Signatures from GEO
Study: GSE74528
Set type: genes differentially expressed between conditions of a GEO RNA-seq study
Resource: http://www.ncbi.nlm.nih.gov/geo/

Up-regulated or higher (499):
Abca12, Abcc1, Abcf2, Abhd17a, Ace, Aco2, Acox1, Acta1, Actg1, Actn2, Actn3, Adam8, Adamts1, Adamts4, Ahcy, Ahnak, Akt1, Aldh3b2, Aldoa, Ankrd2, Ankrd23, Antxr1, Anxa1, Anxa8, Apobec2,
Aqp1, Aqp3, Areg, Arf1, Arhgef1, Atp11b, Atp1a1, Atp1a2, Atp2a1, Atp2a2, Atp5f1a, Atp5f1b, Atp6v1b2, Avpi1, Bcam, Bicd2, Blmh, Bsg, C1qbp, Cab39, Cacna1s, Calm4, Cap1, Cast, Ccl21a,
Ccl6, Ccn1, Cct2, Cct3, Cct5, Cd14, Cd163, Cd209b, Cd9, Cdh1, Cdkn1a, Cdsn, Cebpa, Cebpd, Cers3, Ckm, Ckmt1, Ckmt2, Clcf1, Clic4, Clic5, Cluh, Cmya5, Cnbp, Cnfn,
Cnksr1, Coch, Col17a1, Col4a1, Col4a2, Coq8a, Cpa4, Crabp2, Crct1, Cs, Csde1, Csnk1a1, Csrnp1, Cst6, Ctnna1, Ctnnd1, Ctsl, Cttn, Cxcl1, Cxcl2, Cyc1, Cyp51, Ddb1, Ddit4, Ddx21,
Ddx3x, Ddx5, Degs1, Dhcr24, Diaph1, Dmkn, Dnase1l2, Dnmt1, Dsc2, Dsc3, Dsg1b, Dsg3, Dsp, Dstn, Dusp1, Dusp6, Dusp7, Dync1h1, Ece1, Eef1a1, Eef1a2, Eef2, Egr1, Eif2s3x, Eif3b,
Eif3c, Eif3i, Eif4a-ps4, Eif4a1, Eif4b, Eif4g1, Eif4g2, Eif5a, Eif6, Elmo2, Elovl1, Elovl4, Endou, Eno3, Epgn, Epha2, Ephx3, Epn3, Errfi1, Etf1, Ets2, Evpl, Ezr, Fabp5, Fasn,
Fbxo32, Fdps, Fem1a, Fhl1, Flnb, Flnc, Fos, Fosb, Fosl2, Fst, Furin, Fyco1, Gars1, Gja1, Gjb2, Gltp, Gm10222, Gm10275, GM10715, GM10717, GM10718, GM10719, GM10721, GM10722, GM10800,
GM10801, GM11168, Gm12918, Gm15387, Gm15427, Gm15710, Ubb-ps, Pnma6e, GM21738, Gm28439, Gm28661, Gm4149, Gm5537, Gm5641, Gm7336, Gnas, Got2, Grem1, Grhl3, Gspt1, Gsta4, Gys1, Has3, Hbegf, Hdc,
Hdlbp, Hectd1, Hif1a, HIST1H2AP, Hmgcr, Hnrnpa2b1, Hnrnpab, Hnrnpdl, Hnrnpl, Hopx, Hr, Hsp90ab1, Hspa1b, Hspa8, Hspa9, Hspb6, Hspd1, Huwe1, Ide, Ier2, Iffo2, Il17rc, Il1b, Il24, Irx3,
Itga3, Itga6, Itgb4, Ivl, Jun, Junb, Jund, Jup, Kif1b, Kif1c, Klf4, Klk10, Klk13, Klk14, Klk5, Klk6, Klk7, Klk8, Klk9, Kpnb1, Krt14, Krt16, Krt17, Krt5, Krt6a,
Krt6b, Krt75, Krt80, Krtdap, Lad1, Lce3c, Lce3d, Ldb3, Ldha, Ldlr, Letm1, Lgals7, Lgalsl, Lmcd1, Lmna, Lmod2, Lrp1, Lrrc2, Lss, Ly6g6c, Lypd3, Lypd5, Macf1, Mafb, Map4k4,
Mapk6, Mark3, Mat2a, Mcl1, Mdh2, Mfn2, Mid1ip1, Mknk2, Mmp19, mt-Co1, mt-Cytb, mt-Nd4, Mt1, Mt2, Mta2, Mybbp1a, Mybpc1, Mybpc2, Myh1, Myl1, Mylk2, Myo18b, Myo1c, Myom1, Myom2,
Myot, Nars1, Nckap1, Ndrg2, Ndufs1, Ndufs2, Neb, Nedd4, Net1, Nfe2l1, Nfe2l2, Niban2, Nipal4, Nkpd1, Npm1, Nr4a1, Nrap, Nrbp1, Nucleolin, Obscn, Odc1, Ogdh, P4hb, Pa2g4, Pcdh1,
Pde4dip, Pdk2, Pdk4, Pdlim5, Penk, Per1, Perp, Pfkm, Pgam1, Phb2, Phlda1, Phlda3, Pi15, Piezo1, Pim3, Pkp1, Pkp3, Pla2g4e, Plaur, Plec, Plin4, Plk2, Plk3, Pls3, Pmpca,
Por, Postn, Ppard, Ppfia1, Ppif, Ppl, Ppp1ca, Ppp2ca, Prrc2a, Psapl1, Psmc3, Psmd2, Ptbp1, Ptges, Ptgfrn, Ptgs2, Ptpn12, Ptprf, Pygm, Qars1, Rab25, Rack1, Rad23b, Rbm3, Rcan1,
Rgcc, Rgs2, Rnf10, Rnh1, RP23-145I16, Rpl10-ps3, Rpl14-ps1, Rpl27a, Rpl28-ps1, Rpl29, Rpl3, Rpl35, Rpl37, Rpl4, Rpl6, Rpl7, Rpl7a, Rpl9, Rplp0, Rps10, Rps11, Rps2, Rps3a1, Rps5, Rps6ka4,
Rpsa-ps10, Ryr1, S100a14, S100a16, Sack1g, Sack1h, Sat1, Sbsn, Scap, Scarb1, Scd1, Sdc1, Serpina3n, Serpinb2, Serpinb5, Sf3b1, Sf3b3, Sfn, Sgk1, Sidt2, Slc25a4, Slc25a5, Slc2a4, Slc38a2, Slc6a14,
Slk, Smpd1, Socs3, Spink5, Sprr1a, Sprr1b, Sprr2d, Sprr2g, Sprr2i, Sptb, Sptbn2, Sqle, Srl, Srrm2, Srsf5, Srsf6, Stat3, Stom, Sult2b1, Tacc2, Tacstd2, Tagln2, Tcp1, Teddm3, Tgfa,
Tgm1, Tgm2, Thbd, Thbs1, Thbs2, Tiam1, Timm23, Tinagl1, Tiparp, Tln1, Tmem38a, Tmem79, Tnc, Tnfaip6, Tnni2, Tnnt3, Tns4, Tpt1-ps3, Trim29, Trim63, Tsc22d3, Tspan3, Ttn, Tuba1c, Tubb2a,
Tubb4b, Txlnb, U2af2, Uba1, Uba52, Ubb, Ubc, Uchl3, Ugp2, Unc45a, Uqcrc1, Urah, Vdac1, Xdh, Xirp1, Ybx1, Ybx3, Ywhaz, Zdhhc5, Zfp36, Zfp36l2, Zfp92, Zfp106, Zfp750

Down-regulated or lower (497):
Sprr5, Acp5, Acta2, Actb, Actr2, Actr3, Adam15, Adamts5, Adgre1, Alkbh5, Alox5ap, Angptl4, Ankrd44, Anp32a, Anp32b, Anxa5, Ap2a2, Aplnr, Aplp2, Apobec3, Apod, Apoe, App, Arap1, Arg1,
Arhgdia, Arhgdib, Arpc1b, Arpc2, Arpc3, Arpc4, Arpc5, Arrb2, Asprv1, Atf7ip, Atp2b1, Atp2b4, Atxn10, AW822252, B2m, B4galt1, Samtor, Basp1, Baz1a, Bgn, Bhlhe41, Bmp1, Bnip3, Bnip3l, Brd4,
Brpf1, C1qa, C1qb, C1qc, C3, C3ar1, C4b, C5ar1, Ca3, Ca4, Calb1, Cald1, Calm1, Calm2, Calm3, Calr, Capns1, Capza2, Capzb, Cavin3, Cbr2, Cbx3, Ccar1, Ccl8, Cd177,
Cd209f, Cd209g, Cd34, Cd38, Cd47, Cd63, Cd68, Cd74, Cdc42, Cdk15, Celf2, Cep85, Cfb, Cfd, Cfl1, Cfp, Chpt1, Ckap4, Clec10a, Clec4a1, Clec4a2, Cmip, Cnn2, Col12a1, Col1a1,
Col1a2, Col3a1, Col5a1, Col6a2, Comt, Coro1a, Cotl1, Cox6b1, Cp, Cpxm1, Cryab, Csf1r, Csf3r, Cst3, Csta1, Ctcfl, Ctla2a, Ctsa, Ctsb, Ctsc, Ctsh, Ctss, Ctsz, Cxcl12, Cxcl13,
Cxcl14, Cxcl5, Cxcr2, Cyba, Cyp1b1, Ferry3, Dcn, Des, Dock10, Dpysl2, Dusp23, Dynll1, Ebf1, Ecm1, Eef1g, Efemp2, Efhd2, Eif1, Eif4ebp1, Eif5b, Elk3, Emilin2, Emp3, F13a1, Fabp4,
Fbln2, Fcer1g, Fcgr2b, Fcgrt, Fcrl2, Fgr, Fhl3, Flg, Fndc5, Fstl1, Fth1, Ftl1, Fuca1, Fxyd5, Fyb1, Gabarap, Galnt17, Gapdh, Gas6, Gas7, Gda, Gdi2, Gm10563, Gm11225, Uba52rt,
Gm18445, Gm19087, Gm21596, Gm29216, Gm2a, Cstdc4, Gm7389, Gm8355, Gm9843, Gm9892, Gmfg, Gnai2, Gng5, Gns, Gpx1, Gpx3, Grina, Grn, Gsn, H2-Aa, H2-Ab1, H2-D1, H2-K1, H2az1, H3f3a,
Hba-a2, Hcls1, Hexa, Hexb, Hmgb1, Hnrnpa3, Hp, Hrnr, Hsp90aa1, Hsp90b1, Ifi204, Ifi205, Ifi30, Ifitm1, Ifitm2, Ifitm3, Ifitm6, Ifngr1, Igf1, Igfbp3, Ighm, Igkc, Il1rn, Il33, Il6st,
Itgb2, Itm2b, Itm2c, Kctd12, Klkb1, Krt1, Krt10, Krt77, Krt79, Krtcap2, Lama3, Lamb3, Lamc2, Lamp1, Lamp2, Laptm4a, Laptm5, Lars2, Lbp, Lce1g, Lcn2, Lcp1, Lgals1, Lgals3, Lgmn,
Lox, Lpl, Lrp4, Lrrc17, Lrrc61, Lsp1, Ltf, Luc7l3, Lum, Ly6d, Ly6e, Ly6a, Lyz2, Maf, Man1a, Man2b1, Man2c1, Manf, Map7d1, Marcks, Marf1, Mbnl1, Mfge8, Miga1, Mmp13,
Mmp14, Mmp3, Mmp8, Mmp9, Morf4l1, Ms4a7, Msrb1, mt-Atp6, mt-Atp8, mt-Co2, mt-Co3, mt-Nd1, mt-Nd3, mt-Nd5, mt-Nd6, Mustn1, Mxd3, Mxd4, Myadm, Mybph, Myh4, Myl12a, Myl6, Naaa, Ndrg1,
Nfia, Ngp, Ninj1, Nmt1, Noct, Npc2, Npffr1, Nrp1, Nucks1, Oaz1, Ogfrl1, P2rx4, Pabpc1, Paip1, Pak2, Pde6a, Pdia3, Pdia6, Pdlim1, Pecam1, Pfkfb3, Pfn1, Pgd, Pglyrp1, Phkg1,
Pim1, Pirb, Pla2g7, Plac8, Plau, Plod1, Plpp3, Pltp, Pmepa1, Pmp22, Pomp, Pou2f2, Ppia, Ppm1h, Ppp3ca, Ppt1, Prdx5, Prex2, Prg4, Prr13, Prss23, Prune2, Psap, Psmb1, Ptbp3,
Ptms, Ptp4a2, Ptpn6, Ptprc, R3hdm4, Rab11b, Rabep2, Rac1, Rac2, Ralbp1, Rap1b, Rarres2, Rbm25, Rbms1, Rcn3, Reep5, Retnlg, Rhoa, Rnf149, Rorb, RP23-296K6, Rpl12, Rpl13a, Rpl14, Rpl18a,
Rpl21, Rpl22, Rpl23, Rpl26, Rpl28, Rpl31, Rpl36a, Rpl37a, Rpl37rt, Rpl39, Rpl41, Rplp1, Rplp2, Rpn2, Rps12l1, Rps14, Rps15a, Rps19, Rps24, Rps27, Rps29, Rpsa, Rrbp1, Rsrp1, Rtn4,
S100a6, S100a8, S100a9, Saa3, Samhd1, Sdc3, Sdcbp, Sec61a1, Sec62, Selenop, Selenow, Sell, Selplg, Sem1, Serbp1, Serf2, Serinc3, Serp1, Serpinb1a, Serpinb6a, Serpine1, Serpinf1, Serping1, Serpinh1, Sfrp2,
Sgip1, Sh3bgrl, Sh3bgrl3, Shisa5, Slc13a3, Slc25a3, Slc38a6, Slc39a1, Slc39a2, Slx1b, Sod1, Sod3, Sparc, Sprr2a2, Spry2, Srgn, Sri, Ssh2, Stfa2, Stfa2l1, Stox2, Tacc1, Taldo1, Tapbp, Tceal9,
Tcf4, Thy1, Timp1, Timp2, Tlcd1, Tlr2, Tm4sf1, Tmbim6, Tmed5, Tmem176a, Tmem176b, Tmem87a, Tmsb10, Tmsb4x, Tnfrsf1b, Tnnc2, Tomm6, Top1, Tor1aip1, Tpm2, Tpm3, Tpt1, Trdn, Trex2, Trf,
Trim12c, Trim2, Tuba1a, Tuba1b, Tubb5, Txn1, Tyrobp, Ubl5, Ubxn11, Ucp2, Unc93b1, Uty, Vim, Vsir, Wfdc17, Wfdc21, Wtap, Ywhab, Ywhah, Zbtb20, Zfp260, Zyx
